Organism: Mus musculus
Source: Enrichr library HDSigDB Mouse 2021
Set type: gene signatures collected for Huntington's disease research
Resource: https://www.hdinhd.org/

Genes (273):
Aass, Abi2, Acaa2, Acad9, Acsf2, Add2, Adpgk, Agt, Akap12, Aldoc, Amer2, Amph, Ank2, Antxr1, Ap3b2, Apoe, Arih2, Armcx3, Arsa, Arsk, Atp1a3, Atp1b1, Atp5pb, B3galt6, Basp1,
Btbd17, C2cd2l, Cacna2d2, Camk4, Camkv, Carhsp1, Caskin1, Cat, Cbx1, Ccdc124, Cd47, Cep170, Ckap5, Ckm, Clasp2, Clcn7, Cln5, Clpx, Col26a1, Coro1a, Cpe, Cpox, Cpt2, Crmp1, Ctsa,
Ctsd, Cxadr, Cyb5r1, Cybrd1, Cyc1, Cyfip2, Dab2ip, Dach1, Dars2, Dbn1, Dcx, Decr1, Dek, Dhrs7b, Diras1, Dlgap4, Dnajc10, Dnajc6, Dpysl5, Dync1li1, Echs1, Egfr, Eif3d, Elavl4, Eno2,
Epb41l1, Epdr1, Ephb2, Ephx1, Epn1, Ero1a, Esyt1, Etfa, Etfdh, Fah, Fam169a, Fmnl2, G3bp2, Gap43, Gbe1, Gdi1, Glb1, Glrx5, Gls, Gna11, Gnao1, Gnaq, Gnb1, Gng2, Gns,
Golm2, Gpm6b, Gprin1, Gsk3a, Gsto1, Hadha, Hadhb, Hibadh, Hibch, Hk2, Hmga1, Hnrnpa1, Hnrnpab, Hpcal1, Hsd17b10, Hsd17b11, Igsf3, Iqsec1, Isyna1, Itgb4, Khdrbs1, Kidins220, Kif3a, Kif3b, Kif5c,
Klc2, L1cam, Lama1, Lamb1, Lamb2, Lap3, Limk1, Lpar1, Lrpprc, Lta4h, Luc7l2, Magt1, Man1b1, Man2b1, Map6, Mapt, Marcksl1, Mavs, Mccc1, Mid1, Mrpl11, Mrpl19, Mrpl22, Mrpl37, Mrpl48,
Mrps11, Mrps18b, Mrps27, Mrps5, Mtcl3, Mthfd2, Mtpn, Myef2l, Myh8, Myo5a, Myom2, Nacad, Nadk2, Ncam1, Nckap1, Ncstn, Ndufa10, Ndufa13, Ndufb4, Ndufv1, Necap1, Nectin1, Nedd4l, Nefm, Neo1,
Nfasc, Ngef, Nipsnap3b, Nnt, Notch1, Nova2, Npdc1, Nucb1, Ola1, Pacs1, Pbx1, Pdhb, Pfn2, Pgap1, Pgk1, Pgm2l1, Phb2, Pla2g15, Plbd2, Plcb1, Plcb3, Pld3, Plec, Pltp, Plxna1,
Podxl2, Ppa1, Ppfia3, Ppm1e, Ppp2r5d, Ppp3r1, Prph, Prpsap2, Prr36, Prrt2, Prss12, Prss3l, Psip1, Ptbp2, Ptcd1, Rab3a, Rac3, Rnf13, Rpl27a, Rpl7, Rps12, Sdc2, Selenon, Serpine2, Sf3a2,
Slc12a9, Slc25a12, Slc25a24, Slc2a1, Slc2a3, Slc35f6, Slc3a2, Slc4a8, Slc7a5, Sms, Snap25, Snap91, Sod2, Spns1, Sqor, Srcin1, Srsf3, Srsf4, Ss18l1, Ssbp1, Stat1, Strn4, Stx1b, Stx8, Stxbp1,
Sucla2, Suclg2, Sumo2, Sumo3, Sv2a, Svil, Syn3, Synj2bp, Synrg, Syp, Syt1, Tab1, Timm44, Timm50, Try5, Tsc22d2, Tspan3, Tubb4a, Vamp2, Vta1, Wls, Zc2hc1a, Zcchc17

Gene set: Differentially Expressed Proteins In HD Patient iPSC-derived Neurons Vs Healthy iPSC-derived Neurons PMID30768179
Study: PMID:30768179
